Gene set: BRD-K58288048_-666_HT29_6.0_h_10.0_um
Species: Homo sapiens
Database: Harmonizome dataset LINCS L1000 CMAP Signatures of Differentially Expressed Genes for Small Molecules
Set type: small molecule perturbation
Association: gene-small molecule associations by differential expression of gene following small molecule perturbation
Measurement: gene expression by L1000 assay

Increased expression (29):
- HMGCS1 (3-hydroxy-3-methylglutaryl-CoA synthase 1)
- FADS1 (fatty acid desaturase 1)
- IGFBP6 (insulin like growth factor binding protein 6)
- XBP1 (X-box binding protein 1)
- PLAT (plasminogen activator, tissue type)
- CALR (calreticulin)
- IGFBP4 (insulin like growth factor binding protein 4)
- WIPI1 (WD repeat domain, phosphoinositide interacting 1)
- HSPA1A (heat shock protein family A (Hsp70) member 1A)
- MSL1 (MSL complex subunit 1)
- H1-10 (H1.10 linker histone)
- FCGBP (Fc gamma binding protein)
- IER3 (immediate early response 3)
- INSIG1 (insulin induced gene 1)
- FOS (Fos proto-oncogene, AP-1 transcription factor subunit)
- NFKBIA (NFKB inhibitor alpha)
- TFPI (tissue factor pathway inhibitor)
- H1-0 (H1.0 linker histone)
- PROM1 (prominin 1)
- NEAT1 (nuclear paraspeckle assembly transcript 1)
- TFF1 (trefoil factor 1)
- COL9A3 (collagen type IX alpha 3 chain)
- MSMO1 (methylsterol monooxygenase 1)
- ARF4 (ARF GTPase 4)
- GNG11 (G protein subunit gamma 11)
- CHPT1 (choline phosphotransferase 1)
- GDF15 (growth differentiation factor 15)
- PRSS3 (serine protease 3)
- ARHGEF2 (Rho/Rac guanine nucleotide exchange factor 2)

Decreased expression (8):
- AKR1C2 (aldo-keto reductase family 1 member C2)
- STK26 (serine/threonine kinase 26)
- SPON1 (spondin 1)
- S100A8 (S100 calcium binding protein A8)
- ARL4C (ARF like GTPase 4C)
- 1060P11.3
- DEFB1 (defensin beta 1)
- AKR1C1 (aldo-keto reductase family 1 member C1)
